# CPC009 HEPG2 6H-BRD-K23531129-10.0

Organism: Homo sapiens
Source: Enrichr library LINCS L1000 Chem Pert
Set type: genes differentially expressed after treatment with a drug or compound
Resource: https://clue.io/

Up-regulated or higher (53):
ACAA2 ADAMTS7 ADCK2 AFF1 AKR1B1 AQP1 ARHGAP33 ARHGAP35 ATP2B3 AURKA BAHCC1 BCLAF1 CACNG4 CACNG5 CALU CARMIL1 CEP76 COQ8A CYLD DLEC1 EN1 ERG ESR1 FFAR2 GRM5
HSPG2 HTR5A HUS1 IDUA IL16 IQSEC3 JPT2 KIF5C KLHL26 LAP3 NABP1 NOX4 NPR2 NR0B2 PNLIPRP2 POLD4 PPP1CC SH3BP5 SLC5A6 STK38 SUB1 TBC1D1 TM4SF1 UTP14A WSB1
ZKSCAN5 ZRSR2 ZSCAN12

Down-regulated or lower (29):
BRCA2, DAG1, SGCB, RFX5, CD164, GINS3, ANKLE2, BAX, ATXN7L1, UTP25, CCNL1, ATP2A3, CASP6, ACBD3, PPP1R14B, CIB2, ARHGEF7, EGFR, ATF4, DHRS2, CREB3L1, ARTN, DCAF7, CD68, KAZN,
ATP2C1, ATG9A, DDR1, CHIC2
